Organism: Mus musculus
Source: Enrichr library HDSigDB Mouse 2021
Set type: gene signatures collected for Huntington's disease research
Resource: https://www.hdinhd.org/

Genes (11):
- Fancl (Fanconi anemia, complementation group L)
- Dna2 (DNA replication helicase/nuclease 2)
- Dclre1a (DNA cross-link repair 1A)
- Fanci (Fanconi anemia, complementation group I)
- H2ax (H2A.X variant histone)
- Ubb (ubiquitin B)
- Ube2t (ubiquitin-conjugating enzyme E2T)
- Brip1 (BRCA1 interacting protein C-terminal helicase 1)
- Fancd2 (Fanconi anemia, complementation group D2)
- Ubc (ubiquitin C)
- Usp1 (ubiquitin specific peptidase 1)

Set: Interstrand Crosslinking Step 2: Fanconi Anemia Signalling Of Crosslink Damage (FA Auxiliary Proteins) CHDI110
